Gene list: Genes Up-Regulated In HD Grade 0 Markers In Human Frontal Lobe BA4 (HG-U133B) GSE3790
Species: Mus musculus
Database: Enrichr library HDSigDB Mouse 2021
Study: GSE3790
Set type: gene signatures collected for Huntington's disease research
Resource: https://www.hdinhd.org/

Genes (20):
- Arhgef12 (Rho guanine nucleotide exchange factor 12)
- Bach1 (BTB and CNC homology 1, basic leucine zipper transcription factor 1)
- Cep152 (centrosomal protein 152)
- Clec2f (C-type lectin domain family 2, member f)
- Col6a6 (collagen, type VI, alpha 6)
- Ebf3 (early B cell factor 3)
- Elf3 (E74-like factor 3)
- Fam217a (family with sequence similarity 217, member A)
- Gata5 (GATA binding protein 5)
- Gjc1 (gap junction protein, gamma 1)
- Igsf5 (immunoglobulin superfamily, member 5)
- Lrrfip2 (leucine rich repeat (in FLII) interacting protein 2)
- Nxf3 (nuclear RNA export factor 3)
- Pkhd1 (polycystic kidney and hepatic disease 1)
- Prr5l (proline rich 5 like)
- Psph (phosphoserine phosphatase)
- Rassf6 (Ras association (RalGDS/AF-6) domain family member 6)
- Styx (serine/threonine/tyrosine interaction protein)
- Tmem116 (transmembrane protein 116)
- Tmpo (thymopoietin)
